Organism: Homo sapiens
Source: Enrichr library LINCS L1000 Chem Pert
Set type: genes differentially expressed after treatment with a drug or compound
Resource: https://clue.io/

Up-regulated or higher (125):
- TLCD3A (TLC domain containing 3A)
- CYLD (CYLD lysine 63 deubiquitinase)
- CRYGA (crystallin gamma A)
- PRX (periaxin)
- EDA2R (ectodysplasin A2 receptor)
- NBR1 (NBR1 autophagy cargo receptor)
- EPCAM (epithelial cell adhesion molecule)
- PPP1R14B (protein phosphatase 1 regulatory inhibitor subunit 14B)
- ITGA2B (integrin subunit alpha 2b)
- REEP4 (receptor accessory protein 4)
- CAPRIN1 (cell cycle associated protein 1)
- ATP6V1E1 (ATPase H+ transporting V1 subunit E1)
- CPD (carboxypeptidase D)
- GLUL (glutamate-ammonia ligase)
- PLXNA1 (plexin A1)
- CRYGC (crystallin gamma C)
- MIA2 (MIA SH3 domain ER export factor 2)
- CDC25B (cell division cycle 25B)
- SLC2A6 (solute carrier family 2 member 6)
- MAPRE3 (microtubule associated protein RP/EB family member 3)
- STIMATE (STIM activating enhancer)
- RPL18 (ribosomal protein L18)
- ATXN10 (ataxin 10)
- DENR (density regulated re-initiation and release factor)
- DHRS7 (dehydrogenase/reductase 7)
- MPC2 (mitochondrial pyruvate carrier 2)
- RPA1 (replication protein A1)
- NOSIP (nitric oxide synthase interacting protein)
- SLC38A6 (solute carrier family 38 member 6)
- RRAGA (Ras related GTP binding A)
- FOXG1 (forkhead box G1)
- ADCY2 (adenylate cyclase 2)
- MEIS3P1 (Meis homeobox 3 pseudogene 1)
- DBP (D-box binding PAR bZIP transcription factor)
- SPINK2 (serine peptidase inhibitor Kazal type 2)
- GHR (growth hormone receptor)
- CDK10 (cyclin dependent kinase 10)
- WNT7A (Wnt family member 7A)
- GRN (granulin precursor)
- GTF2H3 (general transcription factor IIH subunit 3)
- GADD45B (growth arrest and DNA damage inducible beta)
- CD300A (CD300a molecule)
- FLJ42627 (uncharacterized LOC645644)
- ABR (ABR activator of RhoGEF and GTPase)
- PLCE1 (phospholipase C epsilon 1)
- RNH1 (ribonuclease/angiogenin inhibitor 1)
- TRIM13 (tripartite motif containing 13)
- SOX11 (SRY-box transcription factor 11)
- SLC30A10 (solute carrier family 30 member 10)
- LAMA1 (laminin subunit alpha 1)
- BTD (biotinidase)
- CLU (clusterin)
- CDKN2D (cyclin dependent kinase inhibitor 2D)
- MTMR7 (myotubularin related protein 7)
- NOS3 (nitric oxide synthase 3)
- NALF2 (NALCN channel auxiliary factor 2)
- MAP2K2 (mitogen-activated protein kinase kinase 2)
- COPZ2 (coat protein complex I subunit zeta 2)
- ADH5 (alcohol dehydrogenase 5 (class III), chi polypeptide)
- CHERP (calcium homeostasis endoplasmic reticulum protein)
- HLA-DRA (major histocompatibility complex, class II, DR alpha)
- C19orf53 (chromosome 19 open reading frame 53)
- CD53 (CD53 molecule)
- AGL (amylo-alpha-1,6-glucosidase and 4-alpha-glucanotransferase)
- CEP57 (centrosomal protein 57)
- NQO2 (N-ribosyldihydronicotinamide:quinone dehydrogenase 2)
- ADSS2 (adenylosuccinate synthase 2)
- DEPDC1 (DEP domain containing 1)
- TANK (TRAF family member associated NFKB activator)
- ECEL1 (endothelin converting enzyme like 1)
- PPIG (peptidylprolyl isomerase G)
- SIKE1 (suppressor of IKBKE 1)
- EPHA3 (EPH receptor A3)
- CHN2 (chimerin 2)
- CEP76 (centrosomal protein 76)
- ENSA (endosulfine alpha)
- CTNNA1 (catenin alpha 1)
- KLHL21 (kelch like family member 21)
- GNA15 (G protein subunit alpha 15)
- APIP (APAF1 interacting protein)
- BTBD3 (BTB domain containing 3)
- CCDC144A (coiled-coil domain containing 144A)
- CD3E (CD3 epsilon subunit of T-cell receptor complex)
- ITGA8 (integrin subunit alpha 8)
- ZC3H7B (zinc finger CCCH-type containing 7B)
- BOP1 (BOP1 ribosomal biogenesis factor)
- AKT1 (AKT serine/threonine kinase 1)
- SRPK3 (SRSF protein kinase 3)
- BBIP1 (BBSome interacting protein 1)
- HLF (HLF transcription factor, PAR bZIP family member)
- ALMS1 (ALMS1 centrosome and basal body associated protein)
- ITGB3BP (integrin subunit beta 3 binding protein)
- CEP68 (centrosomal protein 68)
- PKLR (pyruvate kinase L/R)
- CETN1 (centrin 1)
- NCR3 (natural cytotoxicity triggering receptor 3)
- ASPH (aspartate beta-hydroxylase)
- HNRNPL (heterogeneous nuclear ribonucleoprotein L)
- CGREF1 (cell growth regulator with EF-hand domain 1)
- CAV2 (caveolin 2)
- APEH (acylaminoacyl-peptide hydrolase)
- EPS8L2 (EPS8 signaling adaptor L2)
- RREB1 (ras responsive element binding protein 1)
- PLS1 (plastin 1)
- CRYGB (crystallin gamma B)
- COLGALT2 (collagen beta(1-O)galactosyltransferase 2)
- APC2 (APC regulator of Wnt signaling pathway 2)
- RHOV (ras homolog family member V)
- NPEPL1 (aminopeptidase like 1)
- RGS5 (regulator of G protein signaling 5)
- ANXA11 (annexin A11)
- RAB11FIP2 (RAB11 family interacting protein 2)
- APBB2 (amyloid beta precursor protein binding family B member 2)
- ERAL1 (Era like 12S mitochondrial rRNA chaperone 1)
- AASS (aminoadipate-semialdehyde synthase)
- ARHGEF3 (Rho guanine nucleotide exchange factor 3)
- WSB2 (WD repeat and SOCS box containing 2)
- ITFG1 (integrin alpha FG-GAP repeat containing 1)
- SSTR3 (somatostatin receptor 3)
- BIRC2 (baculoviral IAP repeat containing 2)
- NKAPD1 (NKAP domain containing 1)
- TCP11L1 (t-complex 11 like 1)
- SERPINB13 (serpin family B member 13)
- TIPARP (TCDD inducible poly(ADP-ribose) polymerase)
- CCL25 (C-C motif chemokine ligand 25)

Down-regulated or lower (37):
AOX1, ARFIP1, TAX1BP1, SPAG7, ZNF821, GATA3, ATP6V1C1, ZSCAN18, GM2A, TOX, FBXO11, ZSCAN2, MMP2, CHIC2, GRID2, DKC1, FERMT2, ITGB6, ARHGAP33, APOE, ATP2A3, SULT1E1, MAB21L1, DLGAP2, ITGB5,
KIF25, COX7A2, ZWILCH, JMJD6, GP9, ARID3B, ALDOA, KRT31, IL13RA1, CCNB1, CLOCK, HMBS

Gene list: CPC012 HCC515 6H-BRD-K35004659-10.0
